Silenced gene: CRAT
Species: Homo sapiens
Database: CM4AI KOLF21J CRISPRi Gene Perturbation Atlas, Harmonizome

Up-regulated genes (225):
INSYN2B CD6 THEM6 OR10A4 UBA52 GYPE ZNF687 OTP PTTG2 MAPK11 OR52P1 BMP8B FAM209A TOB2 EXOC3L1 PITX1 PROK1 ARSF KLHL41 FGF7 RND1 ZBTB33 TAFA2 GLOD5 TDRD1
DMBX1 TLDC2 TBC1D21 ROM1 SOST RAB28 WNT16 TMPRSS15 MIA3 C9orf50 IL33 SESN2 NFIX CFI SLC6A13 FRMD7 STEAP4 NMBR PARS2 C2CD4B DEPP1 SLC16A3 NPIPA7 MYL10 GNGT2
GZMM MEIKIN SLC22A16 OR3A3 VAV1 SIAH2 RAET1E PLVAP RGS13 NUTM2A LRRC53 NUPR1 GPBAR1 ACAP1 BPIFB2 FLCN SDSL SPOCK2 CLCNKA UBE2L5 SIGLEC9 PAPOLB TRIM8 TPH1 PLEK2
DRC8 RSAD2 PTPMT1 TRPC7 LTA BBS9 C20orf144 SPATA22 CXCR2 SYTL4 SAG ENDOU NPPA ICAM1 PANX2 MAS1 TNNI2 CERCAM IZUMO3 GSTT4 ZNF98 ITGA11 OTUD6A FAM240A LTB
MT1A APOC2 FPR1 SLC38A3 CLEC4C OR51I2 NXPE1 EMX2 IL37 PIH1D2 KLHL29 HUS1B PKDREJ MAP3K13 UCN TMEM238L TIMD4 FAF2 ZFX LHX2 GPR83 OR52E5 CDH5 PLAAT2 FKBP1C
KLRG2 GPR12 TEX13D PIGS TNFRSF13B OR1F1 MMP12 CEP250 ABCA4 MAP1S ACKR1 H2AP TICAM1 RNF5 OR2L3 OLIG3 BOLA2 OR5B2 UGDH MED15 CCNH DBX2 CABCOCO1 MAFK SLC45A2
ZG16B GDF10 NOTCH2NLR ZNF593 KCMF1 EFNB3 MMD2 DTHD1 KCNG2 POU3F2 GABRA2 CKM TBC1D17 LY6L LPA REEP5 LOC124906892 TSPAN1 PAGE2B CIB4 TMEM200A GRAPL ZNF467 CSRP3 GATA3
TNFRSF9 LRIT3 OLIG2 RAB27B MAGEB2 C16orf78 IL1B TM4SF1 ABCA9 PAX7 IFT22 KCNC2 ABCG5 CYP26A1 CARD18 MBLAC1 CRYBB2 HTR6 TMED9 CT55 TMEM60 TMIGD1 POLR1E LOC124905976 FOXA2
LRRC25 HK3 CLDN14 SERPINA11 OTC CCDC177 GABRG3 SCGN CPNE4 RIMBP2 STXBP5L MLNR MRC1 CFAP99 OR2T8 CTU2 POTEE DERL3 STKLD1 POU1F1 ELK4 GDF9 VCX3B ADGRG2 CCDC27
